Organism: Homo sapiens
Source: Enrichr library LINCS L1000 Chem Pert
Set type: genes differentially expressed after treatment with a drug or compound
Resource: https://clue.io/

Up-regulated or higher (77):
- ABR (ABR activator of RhoGEF and GTPase)
- ADCY2 (adenylate cyclase 2)
- ADSS2 (adenylosuccinate synthase 2)
- AKAP8L (A-kinase anchoring protein 8 like)
- ANGPT2 (angiopoietin 2)
- AP1S1 (adaptor related protein complex 1 subunit sigma 1)
- APMAP (adipocyte plasma membrane associated protein)
- APOBEC3A (apolipoprotein B mRNA editing enzyme catalytic subunit 3A)
- ATP1A1 (ATPase Na+/K+ transporting subunit alpha 1)
- ATP6V1E1 (ATPase H+ transporting V1 subunit E1)
- ATP8B2 (ATPase phospholipid transporting 8B2)
- ATXN1 (ataxin 1)
- BCR (BCR activator of RhoGEF and GTPase)
- BSPRY (B-box and SPRY domain containing)
- CAMSAP1 (calmodulin regulated spectrin associated protein 1)
- CARMIL1 (capping protein regulator and myosin 1 linker 1)
- CASKIN2 (CASK interacting protein 2)
- CCDC30 (coiled-coil domain containing 30)
- CCND2 (cyclin D2)
- CDC14B (cell division cycle 14B)
- CDK10 (cyclin dependent kinase 10)
- CEP85 (centrosomal protein 85)
- CEP97 (centrosomal protein 97)
- CLCNKB (chloride voltage-gated channel Kb)
- COA1 (cytochrome c oxidase assembly factor 1)
- CORO1A (coronin 1A)
- CYP1A2 (cytochrome P450 family 1 subfamily A member 2)
- CYP4B1 (cytochrome P450 family 4 subfamily B member 1)
- DDIT4 (DNA damage inducible transcript 4)
- DICER1 (dicer 1, ribonuclease III)
- DKFZP434A062 (uncharacterized LOC26102)
- ECEL1 (endothelin converting enzyme like 1)
- ENDOU (endonuclease, poly(U) specific)
- ENPP1 (ectonucleotide pyrophosphatase/phosphodiesterase 1)
- FGA (fibrinogen alpha chain)
- FRS2 (fibroblast growth factor receptor substrate 2)
- GABRB3 (gamma-aminobutyric acid type A receptor subunit beta3)
- GHRHR (growth hormone releasing hormone receptor)
- GJB5 (gap junction protein beta 5)
- GNG13 (G protein subunit gamma 13)
- GORASP2 (golgi reassembly stacking protein 2)
- HLA-DRA (major histocompatibility complex, class II, DR alpha)
- HS2ST1 (heparan sulfate 2-O-sulfotransferase 1)
- HSP90B1 (heat shock protein 90 beta family member 1)
- HTR5A (5-hydroxytryptamine receptor 5A)
- IGHM (immunoglobulin heavy constant mu)
- ITGB3BP (integrin subunit beta 3 binding protein)
- JMJD6 (jumonji domain containing 6, arginine demethylase and lysine hydroxylase)
- KIAA0485
- KLHL21 (kelch like family member 21)
- KRIT1 (KRIT1 ankyrin repeat containing)
- KRT12 (keratin 12)
- LILRB3 (leukocyte immunoglobulin like receptor B3)
- MAGI1 (membrane associated guanylate kinase, WW and PDZ domain containing 1)
- MCTP1 (multiple C2 and transmembrane domain containing 1)
- MIS18A (MIS18 kinetochore protein A)
- NCAPD2 (non-SMC condensin I complex subunit D2)
- NEU2 (neuraminidase 2)
- NPR1 (natriuretic peptide receptor 1)
- NREP (neuronal regeneration related protein)
- NTRK2 (neurotrophic receptor tyrosine kinase 2)
- OPRD1 (opioid receptor delta 1)
- P2RY2 (purinergic receptor P2Y2)
- PCK2 (phosphoenolpyruvate carboxykinase 2, mitochondrial)
- PCLAF (PCNA clamp associated factor)
- PDE4DIP (phosphodiesterase 4D interacting protein)
- PHGDH (phosphoglycerate dehydrogenase)
- PPP2R5A (protein phosphatase 2 regulatory subunit B'alpha)
- PRDM16 (PR/SET domain 16)
- PROM1 (prominin 1)
- PTK2B (protein tyrosine kinase 2 beta)
- SLC37A4 (solute carrier family 37 member 4)
- TBL1Y (transducin beta like 1 Y-linked)
- TG (thyroglobulin)
- TMEM230 (transmembrane protein 230)
- WNT7A (Wnt family member 7A)
- ZNF586 (zinc finger protein 586)

Down-regulated or lower (79):
- ATXN7L1 (ataxin 7 like 1)
- ZYX (zyxin)
- CCL11 (C-C motif chemokine ligand 11)
- TANC2 (tetratricopeptide repeat, ankyrin repeat and coiled-coil containing 2)
- DDR2 (discoidin domain receptor tyrosine kinase 2)
- BCL7A (BAF chromatin remodeling complex subunit BCL7A)
- CAPN10 (calpain 10)
- PRLH (prolactin releasing hormone)
- ZPBP (zona pellucida binding protein)
- CAPNS1 (calpain small subunit 1)
- AMOT (angiomotin)
- ATP9B (ATPase phospholipid transporting 9B)
- ACVRL1 (activin A receptor like type 1)
- DKC1 (dyskerin pseudouridine synthase 1)
- CETN3 (centrin 3)
- TALDO1 (transaldolase 1)
- PPP1R13L (protein phosphatase 1 regulatory subunit 13 like)
- BLMH (bleomycin hydrolase)
- CNOT8 (CCR4-NOT transcription complex subunit 8)
- SPIDR (scaffold protein involved in DNA repair)
- DCUN1D4 (defective in cullin neddylation 1 domain containing 4)
- COIL (coilin)
- IFT81 (intraflagellar transport 81)
- PTPRK (protein tyrosine phosphatase receptor type K)
- PEA15 (proliferation and apoptosis adaptor protein 15)
- CACNG4 (calcium voltage-gated channel auxiliary subunit gamma 4)
- KDSR (3-ketodihydrosphingosine reductase)
- CEP164 (centrosomal protein 164)
- CLN8 (CLN8 transmembrane ER and ERGIC protein)
- BLK (BLK proto-oncogene, Src family tyrosine kinase)
- LDB3 (LIM domain binding 3)
- ZNHIT2 (zinc finger HIT-type containing 2)
- ANKRA2 (ankyrin repeat family A member 2)
- NCK2 (NCK adaptor protein 2)
- TATDN2 (TatD DNase domain containing 2)
- ASAP3 (ArfGAP with SH3 domain, ankyrin repeat and PH domain 3)
- CRHR2 (corticotropin releasing hormone receptor 2)
- MSX1 (msh homeobox 1)
- CD59 (CD59 molecule (CD59 blood group))
- KIF15 (kinesin family member 15)
- CCDC91 (coiled-coil domain containing 91)
- ZZEF1 (zinc finger ZZ-type and EF-hand domain containing 1)
- TCP1 (t-complex 1)
- ADAM28 (ADAM metallopeptidase domain 28)
- DGCR5 (DiGeorge syndrome critical region gene 5)
- CRHR1 (corticotropin releasing hormone receptor 1)
- PPP1R17 (protein phosphatase 1 regulatory subunit 17)
- LPCAT4 (lysophosphatidylcholine acyltransferase 4)
- TCF12 (transcription factor 12)
- YIPF1 (Yip1 domain family member 1)
- ZSCAN16 (zinc finger and SCAN domain containing 16)
- ZNF783 (zinc finger protein 783)
- RAB5C (RAB5C, member RAS oncogene family)
- PAFAH1B3 (platelet activating factor acetylhydrolase 1b catalytic subunit 3)
- NET1 (neuroepithelial cell transforming 1)
- IGFBP1 (insulin like growth factor binding protein 1)
- CPNE3 (copine 3)
- CNOT3 (CCR4-NOT transcription complex subunit 3)
- APRT (adenine phosphoribosyltransferase)
- DOP1A (DOP1 leucine zipper like protein A)
- DSG2 (desmoglein 2)
- PIH1D1 (PIH1 domain containing 1)
- NSUN5P1 (NSUN5 pseudogene 1)
- BBS4 (Bardet-Biedl syndrome 4)
- ARL4C (ARF like GTPase 4C)
- PON1 (paraoxonase 1)
- PPP1R12B (protein phosphatase 1 regulatory subunit 12B)
- ZSCAN12 (zinc finger and SCAN domain containing 12)
- BIRC3 (baculoviral IAP repeat containing 3)
- PRPF18 (pre-mRNA processing factor 18)
- NRXN3 (neurexin 3)
- EIF5B (eukaryotic translation initiation factor 5B)
- CDK1 (cyclin dependent kinase 1)
- ASAP2 (ArfGAP with SH3 domain, ankyrin repeat and PH domain 2)
- TNFRSF21 (TNF receptor superfamily member 21)
- FPGS (folylpolyglutamate synthase)
- FHL1 (four and a half LIM domains 1)
- DST (dystonin)
- GAL (galanin and GMAP prepropeptide)

Gene set: CPC006 WSUDLCL2 6H-chaetocin-0.08
